BRD-A94756469_-666_A375_6.0_h_10.0_um
Homo sapiens, Harmonizome dataset LINCS L1000 CMAP Signatures of Differentially Expressed Genes for Small Molecules

Set type: small molecule perturbation
Association: gene-small molecule associations by differential expression of gene following small molecule perturbation
Measurement: gene expression by L1000 assay

Increased expression (86):
- 1060P11.3
- ABCC5 (ATP binding cassette subfamily C member 5)
- ANO1 (anoctamin 1)
- ARPP19 (cAMP regulated phosphoprotein 19)
- ASAH1 (N-acylsphingosine amidohydrolase 1)
- ATF3 (activating transcription factor 3)
- ATP1B1 (ATPase Na+/K+ transporting subunit beta 1)
- ATP6V1D (ATPase H+ transporting V1 subunit D)
- BTG2 (BTG anti-proliferation factor 2)
- CAP2 (cyclase associated actin cytoskeleton regulatory protein 2)
- CCN1 (cellular communication network factor 1)
- CCN2 (cellular communication network factor 2)
- CCNL1 (cyclin L1)
- CD55 (CD55 molecule (Cromer blood group))
- COL11A1 (collagen type XI alpha 1 chain)
- CRISPLD2 (cysteine rich secretory protein LCCL domain containing 2)
- DEPTOR (DEP domain containing MTOR interacting protein)
- DHCR24 (24-dehydrocholesterol reductase)
- DUSP1 (dual specificity phosphatase 1)
- EGR1 (early growth response 1)
- EGR3 (early growth response 3)
- EMP1 (epithelial membrane protein 1)
- ENPP2 (ectonucleotide pyrophosphatase/phosphodiesterase 2)
- EZR (ezrin)
- FBN2 (fibrillin 2)
- FOLR1 (folate receptor alpha)
- FOS (Fos proto-oncogene, AP-1 transcription factor subunit)
- FOSB (FosB proto-oncogene, AP-1 transcription factor subunit)
- FOSL2 (FOS like 2, AP-1 transcription factor subunit)
- GABPB1 (GA binding protein transcription factor subunit beta 1)
- GADD45B (growth arrest and DNA damage inducible beta)
- GATA6 (GATA binding protein 6)
- GLS (glutaminase)
- H1-0 (H1.0 linker histone)
- HBB (hemoglobin subunit beta)
- HERPUD1 (homocysteine inducible ER protein with ubiquitin like domain 1)
- HLA-DQA1 (major histocompatibility complex, class II, DQ alpha 1)
- IER2 (immediate early response 2)
- IER3 (immediate early response 3)
- INSIG1 (insulin induced gene 1)
- JUN (Jun proto-oncogene, AP-1 transcription factor subunit)
- JUNB (JunB proto-oncogene, AP-1 transcription factor subunit)
- KCNJ15 (potassium inwardly rectifying channel subfamily J member 15)
- KDM3A (lysine demethylase 3A)
- KDM5B (lysine demethylase 5B)
- KDM6B (lysine demethylase 6B)
- KLF4 (KLF transcription factor 4)
- KLF6 (KLF transcription factor 6)
- LRRC15 (leucine rich repeat containing 15)
- LTBP2 (latent transforming growth factor beta binding protein 2)
- MAGEA3 (MAGE family member A3)
- MCL1 (MCL1 apoptosis regulator, BCL2 family member)
- MS4A1 (membrane spanning 4-domains A1)
- NACA (nascent polypeptide associated complex subunit alpha)
- NET1 (neuroepithelial cell transforming 1)
- NPIPB3 (nuclear pore complex interacting protein family member B3)
- NR4A1 (nuclear receptor subfamily 4 group A member 1)
- NR4A3 (nuclear receptor subfamily 4 group A member 3)
- NUP58 (nucleoporin 58)
- PFKFB3 (6-phosphofructo-2-kinase/fructose-2,6-biphosphatase 3)
- PIM1 (Pim-1 proto-oncogene, serine/threonine kinase)
- PMAIP1 (phorbol-12-myristate-13-acetate-induced protein 1)
- PPP1R15A (protein phosphatase 1 regulatory subunit 15A)
- RGS1 (regulator of G protein signaling 1)
- RGS13 (regulator of G protein signaling 13)
- RGS2 (regulator of G protein signaling 2)
- RPL37A (ribosomal protein L37a)
- SAT1 (spermidine/spermine N1-acetyltransferase 1)
- SELENBP1 (selenium binding protein 1)
- SELENOP (selenoprotein P)
- SLC25A36 (solute carrier family 25 member 36)
- SLC26A3 (solute carrier family 26 member 3)
- TCL1A (TCL1 family AKT coactivator A)
- TFF3 (trefoil factor 3)
- TFRC (transferrin receptor)
- THBS1 (thrombospondin 1)
- TIPARP (TCDD inducible poly(ADP-ribose) polymerase)
- TRA2A (transformer 2 alpha homolog)
- TSC22D2 (TSC22 domain family member 2)
- TSPAN13 (tetraspanin 13)
- TUFT1 (tuftelin 1)
- TXNIP (thioredoxin interacting protein)
- UGCG (UDP-glucose ceramide glucosyltransferase)
- ZFP36 (ZFP36 zinc finger CCCH-type)
- ZFP36L1 (ZFP36 like 1 zinc finger CCCH-type)
- ZNF91 (zinc finger protein 91)

Decreased expression (94):
DEFB1 HPGD AGT QPCT HSPA8 DKK1 SPARC NFIB IRS2 PDZK1IP1 TRAPPC3 CFB NPTXR SYNE3 CCND2 LGALS3 C6orf62 ATMIN MKKS IDH1 GLDC RIDA DPP4 IRAK3 DUSP4
RRS1 NR2F2 TRIM14 RAP1GAP2 SNX10 KEAP1 HMGA2 SLC35E2B LGALS3BP SERPINA6 NMI PURA CBR3 ZNF185 ADD3 HSPA1A RHOBTB3 ZC3H4 AZGP1 RNF128 FRZB NRCAM ITGA6 MAGI2 SPINK1
BEX4 CBR1 KLK3 ADCY1 MMP7 TMX4 MSLN HNRNPA0 MTDH CCNA2 ATF5 CRYBG1 APOD ANXA4 FGB PTPRN2 DMXL1 UCHL1 TFPI2 TF DAG1 GLRX SPTSSA GJA1 HTATIP2
RPS4Y1 CPE ARL4C RARRES2 TJP2 TMEM47 FN1 ADIRF PDE4B CP HGD SOX4 C2orf68 DKK3 MSMB NUP62 C3 JADE2 ACD
